# CPC019 VCAP 6H-BRD-K84450674-10.0

Organism: Homo sapiens
Source: Enrichr library LINCS L1000 Chem Pert
Set type: genes differentially expressed after treatment with a drug or compound
Resource: https://clue.io/

Up-regulated or higher (43):
- ABL1 (ABL proto-oncogene 1, non-receptor tyrosine kinase)
- ADH5 (alcohol dehydrogenase 5 (class III), chi polypeptide)
- AKAP13 (A-kinase anchoring protein 13)
- AMT (aminomethyltransferase)
- AMZ2 (archaelysin family metallopeptidase 2)
- ARHGAP28 (Rho GTPase activating protein 28)
- ARHGAP35 (Rho GTPase activating protein 35)
- ASIC2 (acid sensing ion channel subunit 2)
- ASMT (acetylserotonin O-methyltransferase)
- ASRGL1 (asparaginase and isoaspartyl peptidase 1)
- BATF (basic leucine zipper ATF-like transcription factor)
- C1orf56 (chromosome 1 open reading frame 56)
- C5 (complement C5)
- C6orf47 (chromosome 6 open reading frame 47)
- CA12 (carbonic anhydrase 12)
- CACYBP (calcyclin binding protein)
- CBFA2T2 (CBFA2/RUNX1 partner transcriptional co-repressor 2)
- CDHR1 (cadherin related family member 1)
- CDK2 (cyclin dependent kinase 2)
- CENPS (centromere protein S)
- CHRDL1 (chordin like 1)
- CIZ1 (CDKN1A interacting zinc finger protein 1)
- CLTA (clathrin light chain A)
- CNTN1 (contactin 1)
- COX7B (cytochrome c oxidase subunit 7B)
- DNAJC9 (DnaJ heat shock protein family (Hsp40) member C9)
- DSG2 (desmoglein 2)
- EDA (ectodysplasin A)
- ENSA (endosulfine alpha)
- EP400 (E1A binding protein p400)
- FRMPD1 (FERM and PDZ domain containing 1)
- GNB5 (G protein subunit beta 5)
- GPR12 (G protein-coupled receptor 12)
- JUN (Jun proto-oncogene, AP-1 transcription factor subunit)
- MNAT1 (MNAT1 component of CDK activating kinase)
- MSH6 (mutS homolog 6)
- NAXD (NAD(P)HX dehydratase)
- NOTCH1 (notch receptor 1)
- PPIL2 (peptidylprolyl isomerase like 2)
- RBM15B (RNA binding motif protein 15B)
- SLC27A3 (solute carrier family 27 member 3)
- STX1A (syntaxin 1A)
- UTP25 (UTP25 small subunit processome component)

Down-regulated or lower (8):
COLGALT2 CPA1 LOX COX7C LILRB3 IL16 CPA2 ADRA1A
